Organism: Homo sapiens
Source: Enrichr library LINCS L1000 Chem Pert
Set type: genes differentially expressed after treatment with a drug or compound
Resource: https://clue.io/

Up-regulated or higher (126):
- TRIM13 (tripartite motif containing 13)
- AMIGO2 (adhesion molecule with Ig like domain 2)
- ZWINT (ZW10 interacting kinetochore protein)
- LAP3 (leucine aminopeptidase 3)
- REG1CP (regenerating family member 1 gamma, pseudogene)
- NEMP1 (nuclear envelope integral membrane protein 1)
- TJAP1 (tight junction associated protein 1)
- DMWD (DM1 locus, WD repeat containing)
- EDEM3 (ER degradation enhancing alpha-mannosidase like protein 3)
- ATP6V1E1 (ATPase H+ transporting V1 subunit E1)
- AURKA (aurora kinase A)
- CPN2 (carboxypeptidase N subunit 2)
- IPO9 (importin 9)
- HADHA (hydroxyacyl-CoA dehydrogenase trifunctional multienzyme complex subunit alpha)
- DTL (denticleless E3 ubiquitin protein ligase adapter)
- CAPN10 (calpain 10)
- ARHGAP33 (Rho GTPase activating protein 33)
- PHGDH (phosphoglycerate dehydrogenase)
- ITGB3 (integrin subunit beta 3)
- ATP2B1 (ATPase plasma membrane Ca2+ transporting 1)
- RNF34 (ring finger protein 34)
- ARHGAP35 (Rho GTPase activating protein 35)
- AKAP8L (A-kinase anchoring protein 8 like)
- KXD1 (KxDL motif containing 1)
- PLP2 (proteolipid protein 2)
- HAX1 (HCLS1 associated protein X-1)
- LILRB3 (leukocyte immunoglobulin like receptor B3)
- CALM3 (calmodulin 3)
- ADH5 (alcohol dehydrogenase 5 (class III), chi polypeptide)
- CLIP1 (CAP-Gly domain containing linker protein 1)
- CDHR1 (cadherin related family member 1)
- PIGH (phosphatidylinositol glycan anchor biosynthesis class H)
- EN1 (engrailed homeobox 1)
- ZNF79 (zinc finger protein 79)
- CCND2 (cyclin D2)
- CDH3 (cadherin 3)
- NRXN3 (neurexin 3)
- AMT (aminomethyltransferase)
- IFNA2 (interferon alpha 2)
- CYP2W1 (cytochrome P450 family 2 subfamily W member 1)
- ZNHIT3 (zinc finger HIT-type containing 3)
- AASS (aminoadipate-semialdehyde synthase)
- DMD (dystrophin)
- CLDN15 (claudin 15)
- PTK2B (protein tyrosine kinase 2 beta)
- RFC2 (replication factor C subunit 2)
- ABI3BP (ABI family member 3 binding protein)
- BMP10 (bone morphogenetic protein 10)
- AGO2 (argonaute RISC catalytic component 2)
- ABCD3 (ATP binding cassette subfamily D member 3)
- SMYD3 (SET and MYND domain containing 3)
- UBQLN2 (ubiquilin 2)
- HSP90B1 (heat shock protein 90 beta family member 1)
- CAPRIN1 (cell cycle associated protein 1)
- UBE2C (ubiquitin conjugating enzyme E2 C)
- INF2 (inverted formin 2)
- NR0B2 (nuclear receptor subfamily 0 group B member 2)
- LSM14A (LSM14A mRNA processing body assembly factor)
- PPP1R7 (protein phosphatase 1 regulatory subunit 7)
- CLPX (caseinolytic mitochondrial matrix peptidase chaperone subunit X)
- KAZN (kazrin, periplakin interacting protein)
- ADCYAP1 (adenylate cyclase activating polypeptide 1)
- AP2S1 (adaptor related protein complex 2 subunit sigma 1)
- ZSCAN5A (zinc finger and SCAN domain containing 5A)
- ZSWIM1 (zinc finger SWIM-type containing 1)
- SMC1A (structural maintenance of chromosomes 1A)
- MSX1 (msh homeobox 1)
- PKP3 (plakophilin 3)
- TAFAZZIN (tafazzin, phospholipid-lysophospholipid transacylase)
- CYLD (CYLD lysine 63 deubiquitinase)
- CFH (complement factor H)
- DICER1 (dicer 1, ribonuclease III)
- HECA (HECA ribonucleoprotein granule regulator)
- HSPH1 (heat shock protein family H (Hsp110) member 1)
- FBXL12 (F-box and leucine rich repeat protein 12)
- INVS (inversin)
- ZNHIT6 (zinc finger HIT-type containing 6)
- XPNPEP2 (X-prolyl aminopeptidase 2)
- ABI2 (abl interactor 2)
- CXCL10 (C-X-C motif chemokine ligand 10)
- CCNA2 (cyclin A2)
- DAP (death associated protein)
- CCNB1 (cyclin B1)
- KCNK5 (potassium two pore domain channel subfamily K member 5)
- HBB (hemoglobin subunit beta)
- PIP4K2C (phosphatidylinositol-5-phosphate 4-kinase type 2 gamma)
- MARS1 (methionyl-tRNA synthetase 1)
- ARHGAP19 (Rho GTPase activating protein 19)
- NR0B1 (nuclear receptor subfamily 0 group B member 1)
- ERLIN1 (ER lipid raft associated 1)
- IGHM (immunoglobulin heavy constant mu)
- JPT2 (Jupiter microtubule associated homolog 2)
- ZSCAN2 (zinc finger and SCAN domain containing 2)
- HUS1 (HUS1 checkpoint clamp component)
- CDK12 (cyclin dependent kinase 12)
- FRZB (frizzled related protein)
- AMZ2 (archaelysin family metallopeptidase 2)
- MELK (maternal embryonic leucine zipper kinase)
- ZSCAN18 (zinc finger and SCAN domain containing 18)
- EOLA1 (endothelium and lymphocyte associated ASCH domain 1)
- TRAPPC3 (trafficking protein particle complex subunit 3)
- CTRB2 (chymotrypsinogen B2)
- KLHL21 (kelch like family member 21)
- ZNF783 (zinc finger protein 783)
- NAXD (NAD(P)HX dehydratase)
- ACAA2 (acetyl-CoA acyltransferase 2)
- CUL9 (cullin 9)
- STIMATE (STIM activating enhancer)
- TAF4 (TATA-box binding protein associated factor 4)
- ANK2 (ankyrin 2)
- ZNHIT2 (zinc finger HIT-type containing 2)
- DSG2 (desmoglein 2)
- SLC14A2 (solute carrier family 14 member 2)
- KIAA0319 (KIAA0319)
- ZWILCH (zwilch kinetochore protein)
- RITA1 (RBPJ interacting and tubulin associated 1)
- EPOR (erythropoietin receptor)
- APOE (apolipoprotein E)
- ANXA2P1 (annexin A2 pseudogene 1)
- C1orf35 (chromosome 1 open reading frame 35)
- GYG2 (glycogenin 2)
- CYP51A1 (cytochrome P450 family 51 subfamily A member 1)
- HNF4G (hepatocyte nuclear factor 4 gamma)
- ARIH1 (ariadne RBR E3 ubiquitin protein ligase 1)
- ETV2 (ETS variant transcription factor 2)
- ADCY2 (adenylate cyclase 2)

Down-regulated or lower (99):
AASDHPPT, AK2, ALDOA, ALOX5AP, ALX3, ANK2, ASF1B, ATF7IP, ATP5MG, BCL7A, BUB1, C11orf71, CACNB1, CALML5, CAPG, CASP2, CBS, CCL5, CCT3, CD27, CD63, CD7, CDC42, CDC42BPA, CDH10,
CDH2, CDK2, CDK5RAP3, CEACAM3, CHMP6, CHRNE, CIRBP, CLEC1B, COMT, CPOX, CRYGB, CRYGC, CSTF1, CTNNA1, CYB5B, CYP3A43, CYTH1, DACH1, DAG1, DDAH1, DDX19A, DICER1, DLGAP1, DNPH1, DPP6,
DRP2, EFEMP2, EHMT1, EPB41L2, ETF1, EXTL1, EYA2, FASTKD2, FHL1, GATA3, GNAS, GTSE1, HLA-DRA, HNRNPH2, HS3ST1, HSP90AB1, ICAM3, IGFBP1, ITGA5, ITGA6, KLHDC2, LAMA3, LARP1, LINC00652, LPGAT1,
MAPKAPK2, MAPKBP1, MYO10, NIPSNAP2, NRAS, PGRMC1, PIK3C3, PRKACA, PSMG1, PYGL, RAB27A, RAI14, RBMS1, SEC61A2, SESN1, SKP1, SLF2, SMNDC1, SNTB2, TMEM242, TP53BP2, TPD52L2, TRIM23, ZNF451

Set: CPC006 SKM1 6H-parthenolide-10.0
